Organism: Homo sapiens
Source: Enrichr library LINCS L1000 Chem Pert
Set type: genes differentially expressed after treatment with a drug or compound
Resource: https://clue.io/

Up-regulated or higher (104):
- ADAMTS1 (ADAM metallopeptidase with thrombospondin type 1 motif 1)
- AMDHD2 (amidohydrolase domain containing 2)
- CDK2AP1 (cyclin dependent kinase 2 associated protein 1)
- IFITM2 (interferon induced transmembrane protein 2)
- AK4 (adenylate kinase 4)
- LAMC1 (laminin subunit gamma 1)
- SCP2 (sterol carrier protein 2)
- EPCAM (epithelial cell adhesion molecule)
- FOXF1 (forkhead box F1)
- HP (haptoglobin)
- ZSCAN18 (zinc finger and SCAN domain containing 18)
- IFITM1 (interferon induced transmembrane protein 1)
- PHKA1 (phosphorylase kinase regulatory subunit alpha 1)
- REG1A (regenerating family member 1 alpha)
- FGF13 (fibroblast growth factor 13)
- CDC42 (cell division cycle 42)
- MYLK (myosin light chain kinase)
- AMFR (autocrine motility factor receptor)
- OSBPL8 (oxysterol binding protein like 8)
- NMU (neuromedin U)
- ALDH1A3 (aldehyde dehydrogenase 1 family member A3)
- SORD (sorbitol dehydrogenase)
- IL1R1 (interleukin 1 receptor type 1)
- EPB41L3 (erythrocyte membrane protein band 4.1 like 3)
- ASPN (asporin)
- ACTR2 (actin related protein 2)
- FZD7 (frizzled class receptor 7)
- GUK1 (guanylate kinase 1)
- WSB1 (WD repeat and SOCS box containing 1)
- SDC2 (syndecan 2)
- CXADR (CXADR cell adhesion molecule)
- ARG2 (arginase 2)
- GPX3 (glutathione peroxidase 3)
- LRBA (LPS responsive beige-like anchor protein)
- SLC26A2 (solute carrier family 26 member 2)
- ADD3 (adducin 3)
- GPX1 (glutathione peroxidase 1)
- CDKN1C (cyclin dependent kinase inhibitor 1C)
- FOLH1 (folate hydrolase 1)
- TGFA (transforming growth factor alpha)
- AGT (angiotensinogen)
- STXBP2 (syntaxin binding protein 2)
- RPS4Y1 (ribosomal protein S4 Y-linked 1)
- NIBAN1 (niban apoptosis regulator 1)
- PRKACB (protein kinase cAMP-activated catalytic subunit beta)
- SCD5 (stearoyl-CoA desaturase 5)
- EPHX1 (epoxide hydrolase 1)
- COL5A2 (collagen type V alpha 2 chain)
- ID1 (inhibitor of DNA binding 1)
- RAB2A (RAB2A, member RAS oncogene family)
- TMEM47 (transmembrane protein 47)
- CKB (creatine kinase B)
- OLFM4 (olfactomedin 4)
- PRKAR2B (protein kinase cAMP-dependent type II regulatory subunit beta)
- MAP1B (microtubule associated protein 1B)
- PDK4 (pyruvate dehydrogenase kinase 4)
- GUCY1A1 (guanylate cyclase 1 soluble subunit alpha 1)
- MXRA5 (matrix remodeling associated 5)
- TRIM36 (tripartite motif containing 36)
- MAOA (monoamine oxidase A)
- PODXL (podocalyxin like)
- BANK1 (B cell scaffold protein with ankyrin repeats 1)
- LAPTM4B (lysosomal protein transmembrane 4 beta)
- EIF4G3 (eukaryotic translation initiation factor 4 gamma 3)
- KIAA0485
- NUPR1 (nuclear protein 1, transcriptional regulator)
- ABCA1 (ATP binding cassette subfamily A member 1)
- CLEC2B (C-type lectin domain family 2 member B)
- NQO2 (N-ribosyldihydronicotinamide:quinone dehydrogenase 2)
- NTS (neurotensin)
- PTGS1 (prostaglandin-endoperoxide synthase 1)
- CALD1 (caldesmon 1)
- DLX2 (distal-less homeobox 2)
- BBLN (bublin coiled coil protein)
- IFT57 (intraflagellar transport 57)
- PSAT1 (phosphoserine aminotransferase 1)
- CD46 (CD46 molecule)
- AGR2 (anterior gradient 2, protein disulphide isomerase family member)
- GPM6A (glycoprotein M6A)
- COL1A2 (collagen type I alpha 2 chain)
- GSTA4 (glutathione S-transferase alpha 4)
- STC1 (stanniocalcin 1)
- ME1 (malic enzyme 1)
- PCSK6 (proprotein convertase subtilisin/kexin type 6)
- ANXA4 (annexin A4)
- PSPH (phosphoserine phosphatase)
- SELENOP (selenoprotein P)
- TCFL5 (transcription factor like 5)
- REEP5 (receptor accessory protein 5)
- RHOV (ras homolog family member V)
- CYBRD1 (cytochrome b reductase 1)
- GSN (gelsolin)
- VAMP7 (vesicle associated membrane protein 7)
- IFITM3 (interferon induced transmembrane protein 3)
- CADM1 (cell adhesion molecule 1)
- CREB1 (cAMP responsive element binding protein 1)
- ADH5 (alcohol dehydrogenase 5 (class III), chi polypeptide)
- SLC12A7 (solute carrier family 12 member 7)
- CSRP2 (cysteine and glycine rich protein 2)
- BSG (basigin (Ok blood group))
- PLPP1 (phospholipid phosphatase 1)
- LIMCH1 (LIM and calponin homology domains 1)
- ATP2B1 (ATPase plasma membrane Ca2+ transporting 1)
- MSN (moesin)

Down-regulated or lower (104):
DCPH1 RNPS1 S100A8 TM4SF1 FASTKD5 GATA3 IDI1 IGF1R NEFH KRT5 TBPL1 IMP3 DCN TRIM29 KRT14 MARCKS CA12 IER3 TXLNA GRWD1 RPP38 BAG3 ZFP36L2 LTBP2 HSPA8
XBP1 NUP62 HSPH1 PTGER4 PNP TFF1 HSPA1A PRNP PTGDS TIMM9 PDE4B NAT1 PCNA ABCF3 KLF10 MAFF SFN SPINK1 CD58 JMJD6 NR2F2 KPNA2 SOX4 SUV39H1 GARRE1
MELK HLA-DPA1 TFAP2C NGDN MCM10 BASP1 PDPN PLIN2 GREB1 XIST TUBB2A DHRS2 KRT23 KRT15 SPRED2 NXT1 BTG1 CSTA PFKP OPN3 KYNU NOP56 RNF111 PHF20 CRYBG1
GCH1 ATMIN POLE2 SGK1 FBL CDC20 MRPS2 KRT10 GSPT2 CKS2 TSPYL5 VDAC1 CEP57 KRT17 PARP2 CCNA2 CDKN1B RAE1 MCAM GLOD4 DNAJB1 IPO13 UBE2C NPY1R ICAM2
ME3 TACSTD2 EIF5 KRT6B

Gene list: LJP008 MCF7 24H-CGP-60474-3.33
